Clotrimazole_NCI-H1792
Homo sapiens, Harmonizome dataset Tahoe Therapeutics Tahoe 100M Perturbation Atlas

Clotrimazole perturbation in NCI-H1792 cell line (Tahoe Therapeutics)

Set type: drug perturbation
Association: gene-drug perturbation associations by differential expression of gene following drug perturbation
Measurement: gene expression by RNA-seq

Increased expression (100):
AKAP12 IGFBP3 ARHGAP5 MT2A PTPN12 SRGAP1 EDIL3 RAI14 GRB10 FAM20C PSD3 B2M PITPNC1 HMGA2 TFPI ZEB2 DPYD CD55 EXT1 NRP1 MECOM MAGI2 LHFPL2 MSRB3 LOX
RAD51B ITPR1 CAMK1D DOCK5 SAMD9 ETV6 EFNA5 ADAMTS14 MAP1B GLCCI1 OSMR APBB2 NTN4 ADD3 PTGIS ABTB2 NHS DST SIK3 GBE1 PAPPA TIMP1 MT1X EGR1 SIPA1L1
TMSB4X EHBP1 ITGA2 SKAP2 CYP1B1 PARP14 MAML2 SYT1 SPATS2L GPAT3 RPS6KA3 JMJD1C PMEPA1 IFI44L AKAP13 RB1CC1 EXOC6B SMURF1 SERPINB1 SP100 DAB2 LPP STAT1 MAP4K4 IFIT3
EIF2AK2 SPRED2 TMSB10 ITGB3 IMMP2L IFI6 TANC2 ZNF804A RASSF8 RARB SERPINE1 HLA-B LTBP1 CDK14 MMAB RASAL2 CYP26B1 ANXA10 ANGPTL4 ZMYND8 RUNX2 TCF12 NAV1 RIGI HDAC9

Decreased expression (100):
- HSP90B1 (heat shock protein 90 beta family member 1)
- HSPA5 (heat shock protein family A (Hsp70) member 5)
- PCBP2 (poly(rC) binding protein 2)
- UBC (ubiquitin C)
- VIM (vimentin)
- CD44 (CD44 molecule (IN blood group))
- EEF2 (eukaryotic translation elongation factor 2)
- P4HB (prolyl 4-hydroxylase subunit beta)
- HSP90AB1 (heat shock protein 90 alpha family class B member 1)
- SOD2 (superoxide dismutase 2)
- ABCA1 (ATP binding cassette subfamily A member 1)
- PDIA4 (protein disulfide isomerase family A member 4)
- PDIA3 (protein disulfide isomerase family A member 3)
- PTMA (prothymosin alpha)
- NAMPT (nicotinamide phosphoribosyltransferase)
- FNDC3B (fibronectin type III domain containing 3B)
- CALR (calreticulin)
- NAP1L1 (nucleosome assembly protein 1 like 1)
- ENO1 (enolase 1)
- CANX (calnexin)
- AHNAK (AHNAK nucleoprotein)
- LMAN1 (lectin, mannose binding 1)
- PTGS2 (prostaglandin-endoperoxide synthase 2)
- GPRC5A (G protein-coupled receptor class C group 5 member A)
- CALU (calumenin)
- HNRNPA1 (heterogeneous nuclear ribonucleoprotein A1)
- KDM2A (lysine demethylase 2A)
- KDM3A (lysine demethylase 3A)
- RAB1A (RAB1A, member RAS oncogene family)
- OS9 (OS9 endoplasmic reticulum lectin)
- UBA6 (ubiquitin like modifier activating enzyme 6)
- GFPT1 (glutamine--fructose-6-phosphate transaminase 1)
- ASPH (aspartate beta-hydroxylase)
- UBR5 (ubiquitin protein ligase E3 component n-recognin 5)
- NPM1 (nucleophosmin 1)
- APP (amyloid beta precursor protein)
- PDIA6 (protein disulfide isomerase family A member 6)
- NBAS (NBAS subunit of NRZ tethering complex)
- OGA (O-GlcNAcase)
- EIF3B (eukaryotic translation initiation factor 3 subunit B)
- PABPC1 (poly(A) binding protein cytoplasmic 1)
- HDLBP (high density lipoprotein binding protein)
- GAPDH (glyceraldehyde-3-phosphate dehydrogenase)
- MYH9 (myosin heavy chain 9)
- CTNND1 (catenin delta 1)
- PKM (pyruvate kinase M1/2)
- RPL23 (ribosomal protein L23)
- ITGB1 (integrin subunit beta 1)
- RPS27A (ribosomal protein S27a)
- RPL4 (ribosomal protein L4)
- PDK3 (pyruvate dehydrogenase kinase 3)
- ERO1A (endoplasmic reticulum oxidoreductase 1 alpha)
- DYNC1H1 (dynein cytoplasmic 1 heavy chain 1)
- FLNB (filamin B)
- SCD (stearoyl-CoA desaturase)
- SEL1L (SEL1L adaptor subunit of SYVN1 ubiquitin ligase)
- LDHA (lactate dehydrogenase A)
- HNRNPA2B1 (heterogeneous nuclear ribonucleoprotein A2/B1)
- RPLP1 (ribosomal protein lateral stalk subunit P1)
- MCL1 (MCL1 apoptosis regulator, BCL2 family member)
- STC1 (stanniocalcin 1)
- SAMD4A (sterile alpha motif domain containing 4A)
- USP34 (ubiquitin specific peptidase 34)
- EIF2AK3 (eukaryotic translation initiation factor 2 alpha kinase 3)
- CDH13 (cadherin 13)
- SPAG9 (sperm associated antigen 9)
- CTNNA1 (catenin alpha 1)
- YBX1 (Y-box binding protein 1)
- DNAJC5 (DnaJ heat shock protein family (Hsp40) member C5)
- LRPPRC (leucine rich pentatricopeptide repeat containing)
- ATP2A2 (ATPase sarcoplasmic/endoplasmic reticulum Ca2+ transporting 2)
- KIF5B (kinesin family member 5B)
- GOLGA4 (golgin A4)
- JUN (Jun proto-oncogene, AP-1 transcription factor subunit)
- EEF1A1 (eukaryotic translation elongation factor 1 alpha 1)
- COL12A1 (collagen type XII alpha 1 chain)
- POTEF (POTE ankyrin domain family member F)
- RBM39 (RNA binding motif protein 39)
- RPLP0 (ribosomal protein lateral stalk subunit P0)
- ACTR2 (actin related protein 2)
- XPO1 (exportin 1)
- MARCHF6 (membrane associated ring-CH-type finger 6)
- ANKRD28 (ankyrin repeat domain 28)
- SET (SET nuclear proto-oncogene)
- GALNT2 (polypeptide N-acetylgalactosaminyltransferase 2)
- COPB1 (coat protein complex I subunit beta 1)
- FBN1 (fibrillin 1)
- TXNRD1 (thioredoxin reductase 1)
- PRKDC (protein kinase, DNA-activated, catalytic subunit)
- AGAP1 (ArfGAP with GTPase domain, ankyrin repeat and PH domain 1)
- ARL6IP1 (ARL6 interacting reticulophagy regulator 1)
- CD109 (CD109 molecule)
- PTEN (phosphatase and tensin homolog)
- COPA (coat protein complex I subunit alpha)
- ARID4B (AT-rich interaction domain 4B)
- MYO6 (myosin VI)
- TMEM263 (transmembrane protein 263)
- FLNA (filamin A)
- MARS1 (methionyl-tRNA synthetase 1)
- SEC31A (SEC31 homolog A, COPII component)
